Organism: Mus musculus
Source: Enrichr library RNAseq Automatic GEO Signatures Mouse
Set type: genes differentially expressed between conditions of a GEO RNA-seq study

Up-regulated or higher (250):
1700010I14Rik 4930444P10Rik Ackr3 Acot13 Aftph Ak4 Alas1 Arhgef39 Arl4a Arl4d Arrdc3 Tat Atp1b1 Atp6v0b Atp6v0e Atp6v1d Atp6v1e1 Atp7b Avil Azgp1 Bag1 BC030499 Bex1 Bex2 Bhlhe40
Bltp3b Btbd10 Caap1 Catsper2 Ccdc116 Ccno Cd300lg Cdc25b Cdc42ep4 Cdc7 Cdkn1a Cebpd Cep44 Chuk Ciart Cisd2 Cldn5 Cln6 Cmas Cmpk1 Cox7a2 Cox7a2l Cpeb2 Creg1 Csrnp1
Ctla2b Cxcl17 Cyp4a31 D930020B18Rik Dbp Ddit4 Depp1 Dll1 Dmrta1 Dnah14 Dnajc7 Dnase2a Dusp1 Dusp2 Dynlt1f Eef2 Eif2s3y Eif3e Eif3f Eif4b Eif5b Eno3 Hlf Epop Errfi1
Esd Etfbkmt F3 Fam107a Fam53a Fbrs Fbxo34 Fbxo4 Fbxw4 Fer1l4 Flcn Foxf1 Foxo3 Frmpd3 Ftl1 Fuca2 Gabarap Gdpd3 Gk Glul Gm11225 GM20678 Gm20716 Gm28042 Gm29427
Gm5697 Grk3 Gsto2 Gtf2b H1f2 Herpud1 Hk2 Hkdc1 Hmox1 Ier2 Igfals Il15ra Ilrun Irak2 Irf2bp2 Itpk1 Khk Klf15 Kmt5a Ksr2 Kxd1 Limk2 Sap25 Maff Mafg
Mapk13 Matcap2 Mpv17l2 Mt1 Mt2 Mtrnr2l7 Mvd Myh7 Nanp Napg Nfe2l2 Nfkbia Nfkbil1 Ngdn Nit1 Nmrk2 Nox1 Npc2 Nptn Nr1d1 Nr1d2 Nrn1 Nwd2 Onecut2 Osbp2
Otoa Ovgp1 P2rx4 Pabpc1 Pagr1a Pam16 Per1 Per2 Per3 Pex7 Pgap6 Phyh Phyhd1 Pigb Pim3 Pkd1l3 Plaur Plk3 Pmvk Pnpo Ppp1r14d Ppp1r1b Ppp1r3a Prkab1 Prss53
Ptcd2 Pten Ptp4a1 R3hdm2 Raet1e Ranbp9 Rap1gap Rasd1 Rbm17 Rbm3 Rbm47 Rdh10 Renbp Retreg1 Rgcc Rims2 Rnf138 Zfp36 Rnf25 RP24-560O24.2 Rpl34 Rps27rt Rragd Runx1 Samm50
Sars1 Sat1 Saxo6 Sdcbp Sft2d1 Sik1 Sirt4 Slc16a7 Slc18a2 Slc1a5 Smad1 Smndc1 Soat1 Sord Spdef Sphk1 Spink5 Stc2 Stim2 Stx16 Stx8 Sult1a1 Suz12 Sycp3 Tcap
Tcim Tef Tent5b Tex11 Tmem116 Tmem219 Tmem252 Tmem81 Tnfaip3 Tpt1 Trnp1 Trpv6 Tsc22d3 Tuba1c Txlng Uap1l1 Ubxn8 Usp17la Vapa Vill Wdr27 Yipf1 Zfas1 Zfp628 Zfp839

Down-regulated or lower (250):
1700030C10Rik, 1810049J17Rik, 2810021J22Rik, 2810047C21Rik1, 3300002I08Rik, 5730596B20Rik, 6430571L13Rik, Acot2, Adam7, Adamts2, Adamts4, Adamts8, Adm, Adnp, Adra1a, Alx4, Amer1, Amotl2, Amy2a1, Ano1, Antxr2, Apcdd1, Apob, Apol7c, Armh4,
Arrdc4, Asap3, Atp2a1, Axin2, B3gnt9, B930094E09Rik, Bet1l, Bmal1, C7, Cacnb2, Calhm5, Cpb1, Cbx2, Cd207, Cd74, Cdh16, Cdkn2aip, Cela1, Cela2a, Cited2, Clec11a, Clmp, Col5a2, Col6a1, Col6a2,
Col6a3, Cpa1, Cpne5, Cracd, Cry1, Ctrb1, Ctxnd1, Cxcl12, Cyb5d2, Dab2, Degs2, Dtx4, Dusp19, Dynlt1-ps1, Ear1, Edn3, Efcc1, Egr3, Eln, Enc1, Enpep, Evc, Exo5, Fabp1, Fam181b,
Fbn1, Fem1b, Fzd1, Gal, Gan, Gap43, Gas2, Gcsam, Gm12258, Gm12751, Gm13071, Gm13597, Gm14288, Gm14325, Gm15443, Gm2026, Gm20458, Gm20878, Gm3973, Gm4332, Gm43802, Gm6565, Gm7357, Gm8203, GM9864,
Gprin3, Hamp, Hdx, Hivep3, Hr, Ido1, Igf1, Ighv1-18, Ighv10-3, Ighv3-6, Ighv5-17, Ighv8-8, Igkv1-135, Igkv1-99, Igkv14-100, Igkv19-93, Igkv4-70, Igkv4-72, Igkv6-14, Il12b, Itgae, Itih4, Kcnb1, Kcnf1, Kctd7,
Klhl13, Klhl25, Klk1, Krt79, Lama4, Lamb1, Leo1, Lgi4, Lonrf3, Loxl1, Lratd2, Lrsam1, Ltbp2, Mcoln3, Med22, Mex3b, Mims2, Mpdz, Mrpl49, Mylk4, Natd1, Neto2, Npas2, Npy1r, Nrcam,
Olfml1, Olfml3, P2ry14, P3h1, Pcdhb9, Pcdhgb4, Pcdhgc5, Pde1a, Phlda1, Pik3c2b, Pla2g4b, Plpp7, Pnlip, Pnliprp1, Pnma8c, Podn, Popdc2, Ppargc1b, Ppp1r3c, Prag1, Prdm8, Psma8, Ptch2, Rag1, Rasl11a,
Rassf9, Rbm15, Rcl1, Rnd1, Rpl37rt, Rrad, Scml4, Scn4a, Scube2, Serpina3c, Serpinb6b, Sesn3, Sh3bp5l, Sh3pxd2b, Sh3rf3, Slc1a3, Slc26a9, Slc7a10, Slit3, Snx22, Snx31, Snx33, Sox4, Sox7, Spats2l,
Spon2, Sprr1a, Syn2, Taf7, Tapbpl, Tbc1d9, Tespa1, Tgfb3, Thbs3, Tlcd3a, Tm4sf1, Tmem132c, Tmem25, Tnc, Tnfsf10, Tnik, Top3a, Trbv14, Tril, Trim21, Trim47, Trp53, Ube2n-ps1, Ust, Vangl2,
Vash1, Vav2, Wfdc1, Xkrx, Zbtb39, Zbtb8a, Zc3hav1l, Zfp1003, Zfp1006, Zfp119a, Zfp146, Zfp160, Zfp267, Zfp3, Zfp322a, Zfp334, Zfp46, Zfp503, Zfp553, Zfp68, Zfp866, Zfp882, Zfp976, Zscan12, Zxda

Set: Repetitive Hyperbaric Oxygen Based GSE143348 1
Study: GSE143348
